Organism: Homo sapiens
Source: Harmonizome dataset Tahoe Therapeutics Tahoe 100M Perturbation Atlas
Set type: drug perturbation
Association: gene-drug perturbation associations by differential expression of gene following drug perturbation
Measurement: gene expression by RNA-seq

Increased expression (100):
IGF2, AKAP12, TOP2A, MAP1B, MEIS2, MEF2A, FAM13A, NAMPT, CENPF, COL3A1, HSP90AA1, FNDC3B, HSP90AB1, NUCKS1, CDH10, FNBP1, HELZ, TPR, NRG1, HILPDA, ZNF654, ARID4B, NFAT5, KLF6, NFKB1,
SLITRK6, ASCC3, TEAD1, MED13, DSCAM, RPTOR, RBMS3, CRH, PLPP1, ADGRG6, NFIX, GBE1, SCN9A, PUM2, YWHAZ, CAMK2D, HIF1A, MAP3K1, AKT3, ITPRID2, PTBP1, THSD4, CSDE1, SOCS5, YME1L1,
SYNCRIP, RAB30, RGS5, ETNK1, UBR5, PCDH9, B3GALT1, MKI67, PLAT, FOXO3, CDK19, WDR45B, CEP152, LUM, GARS1, DDX39B, WDPCP, RPL17-C18orf32, TCF12, TIMP3, MXI1, SLC6A6, P4HB, ZNF638, CDC73,
SOS1, MBD5, NPM1, ZNF292, RNGTT, ANGPT1, RPL3, RAB3GAP1, POU2F1, SCLT1, CXXC5, CPNE8, NFKBIA, RBM26, PDCD6IP, ANKRD28, TPM3, TLE4, KIF5B, MEX3A, EYA1, LDHB, SRP54, TMCO1, RNASEH2A

Decreased expression (100):
DDX1, TPT1, VIM, RPS6, RPL23, TMSB10, NDRG1, BPTF, VCL, LSAMP, RPL35A, FTL, SYT1, GAPDH, RPL31, RPL9, RABGEF1, NALF1, VDAC1, EEF1D, RPL34, RPS14, ZFAND3, EXT1, RPS23,
IMMP2L, RPS24, RPLP1, RPS16, LUC7L3, RPS20, KTN1, RPS8, RPS13, RPL37A, PDIA3, ACTG1, PA2G4, RPS3, ZNF609, FMNL2, RPS17, RPLP2, ANKRD11, SAMD4A, RPL27A, RPL5, GOLGB1, MCL1, RPS19,
ITGB1, RPL11, TRA2A, PABPC1, FRMD4A, RPS21, ATXN1, AEBP2, GOSR1, DPH6, APLP2, ANK3, MATR3, DTNA, YWHAG, RPL38, GREM2, HNRNPH1, ITGA2, BBX, N4BP2L2, MED13L, TAF15, RPL19, ERO1A,
FN1, NF1, RPS12, TIMP2, RPL7A, PPIB, ANXA2, PITPNB, ANKRD12, KHDRBS1, RPL26, SPAG9, RPL12, GNAS, RPS29, DSTN, PITPNC1, RTN3, YY1, FOXK1, RPL13A, NPAS2, UQCRB, TOMM20, IL1RAPL1

Gene set: Talc_CHP-212
Talc perturbation in CHP-212 cell line (Tahoe Therapeutics)
